Organism: Homo sapiens
Source: Harmonizome dataset LINCS L1000 CMAP Signatures of Differentially Expressed Genes for Small Molecules
Set type: small molecule perturbation
Association: gene-small molecule associations by differential expression of gene following small molecule perturbation
Measurement: gene expression by L1000 assay

Increased expression (108):
ATF5 DUSP14 BLCAP APLP2 FDXR FAS MMP12 MXI1 PMAIP1 RPS27L RGS2 SERPINE2 PDGFA GOLGA8A GALNT12 EGR3 N4BP2L2 TXNIP COQ8A ZDHHC6 GADD45B MAOA TRIM22 PDCD4 IGFBP2
GOLGA8B ATF3 GADD45A HES1 STC2 ANKRD10 MYB DUSP5 FXYD3 ZW10 FZD6 JUNB ZMAT3 NAMPT FOSB MICALL1 INPP1 IER3 FHL2 CCDC86 HMOX1 ALOX5 CHPT1 SESN1 FHL1
BRD2 SOCS1 JUN ZFP36L1 CSTA CCN1 VDR SFN BTG2 1060P11.3 NFKBIA KLF4 DDB2 DNAJB2 PPM1D RAD23B TACSTD2 CTSL CDKN1A CCNE2 KLF10 GPX7 IER5 EGR1 DDIT4
NUPR1 SIAH2 GDF15 SLC43A3 SORD UGDH ASNS LY75 CYP1B1 ACSL5 SLC30A1 TNFRSF10B DLK1 HSPA6 DYRK3 SRSF7 SLC20A1 PSAP GCH1 HS3ST1 DCN HSPA2 DDIT3 ADRB2 LY6D
TP53 TXNL4B CDC25A NAT1 MICB RUBCNL CLU NT5E

Decreased expression (88):
A2M, AGTR1, AMIGO2, ASPM, AURKA, AURKB, CCNB1, CCNB2, CCNF, CD44, CDCA3, CENPA, CENPE, CENPF, CHST1, CIT, COL4A2, COMP, COTL1, CSGALNACT1, CST7, DACH1, DAPK1, DDX3Y, DKK3,
DLGAP5, ENPP1, EPHA3, EZR, FABP7, FN1, FNBP1L, FOLR1, FST, GPSM2, GUCY1A1, H1-2, HLA-DQA1, HLA-DQB1, IGF2BP3, IGFBP7, IPO7, ITGA6, ITM2A, KIF20A, KPNA2, LYZ, MACROH2A1, MXRA7, NETO2,
NRCAM, NRG1, NTRK2, NTS, PAM, PDE4B, PEG10, PHACTR2, PHLDA1, PLCB1, PLCB4, PLEKHA5, PLK1, PON3, PSRC1, PTPN12, RGS5, RHOBTB1, SCD, SERPINB1, SLC6A14, SNX7, SOX11, SOX9, SPARC,
SYT1, TIAM1, TIMP3, TM4SF1, TNC, TOP2A, TOX3, TPM4, TTK, UBE2C, VCAM1, ZIC1, ZMIZ1

Gene set: BRD-A48237631_-666_A375_6.0_h_10.0_um
